Gene set: CAMK1 knockdown 96h HEPG2
Species: Homo sapiens
Database: Enrichr library L1000 Kinase and GPCR Perturbations
Set type: genes differentially expressed after knockdown, knockout, mutation or overexpression of the named gene
Resource: https://clue.io/

Up-regulated or higher (300):
ASMT, HOXA7, ELOVL4, PCDH7, RBPJL, VSTM4, TP53I11, PLCH1, MRAS, DNAI1, DLD, P4HTM, SKAP1, GPR22, HOXD3, WRN, HTN3, PBOV1, LRRN2, TNNI3K, RFC1, IMPDH2, OMP, UBAC1, BPESC1,
ANGPTL2, COL9A1, LPAR4, RGS6, DNAH3, N4BP3, NAGA, ART1, MGC13053, PIK3C2G, KRT8, ZNF214, TMCO6, CACNA2D1, PYY2, BTN2A1, H3C8, NACA2, FRAT2, ATP1B4, RBMXL2, IL33R, LOC100507164, DLST, PCDHGA11,
FSTL4, TEX12, PLCB2, EFNA5, ITGB1, CFAP44, ZFP2, OAZ1, BMX, MAPK11, KCNV2, SPACA1, HOXC8, RPS6KB2, CYP17A1, CRYAA, KCNE1, HS3ST3B1, H3-4, MBL1P, SGSH, IMPG2, ADGRG3, NXF2, CRYBA2,
TRAPPC2L, SLC22A4, NPR3, LOC399904, FUT3, PTCH2, CZIB, BMAL2, KLHL12, ADGB, ATG7, ARHGAP28, KIF26B, EIF1AX, SRC, PITX3, GIP, NXPH4, LOC441204, LILRB2, RAP1A, RIPK1, PRKAG2, CBR1, WNT4,
SEMA6D, KNTC1, SHH, TFDP3, ZNF674, IGHMBP2, SLC7A10, ELOA2, AGFG2, TTC38, CEACAM3, H4C2, CYRIB, MAGIX, CHRND, LMTK2, FER1L4, NRIP2, YWHAZ, RAD52, HGF, SCN11A, KLHDC8A, PRDM13, CRACDL,
SMARCA1, KL, SUGP1, SLC9A5, ATN1, MAGEC3, ATP2B3, MMP15, PLA2R1, ST3GAL6, COL19A1, PPARA, AKAP6, PCDHA2, IKZF2, WNT3, TXNL4B, RAB30, SULT1E1, FAT2, FZD9, TBX6, HYAL4, CASP2, MKRN7P,
HAND2, HEXA-AS1, RNF220, ADAM3A, MYCT1, PRKD1, NPRL3, ZMAT5, KCNA5, MED22, GDPD5, PARD6B, GCHFR, C19orf73, RYR1, ST8SIA3, APOOL, PDE11A, SIK2, SCN2B, ALX4, NEUROG1, LOC100505960, VPS39, SPO11,
SLC15A1, GNB1L, TAFAZZIN, FRAT1, ZBP1, PPFIA3, PAPOLG, IFT38, HMHB1, KRT19P2, CDKL1, SMG6, HCAR3, KCNH4, OR7E19P, LGALS9, CHD1L, TRPC5, GMPR, LINC00588, MOSPD2, MMRN2, TRIM23, RUNX2, DOK2,
ZNF471, MAK, GNGT1, RPL7, ST8SIA5, POU3F3, TNFSF18, INTS13, LILRB1, FN3K, ZFPL1, NT5C2, HNRNPA3P1, STRAP, C2CD3, ABCC8, RFPL1, SLC4A10, AMELX, RAPGEF3, CUZD1, CERK, HCN4, RPA4, C5AR2,
SLC4A3, TRMT44, TTYH1, POU4F3, GPR63, FLT4, NAG18, HUNK, BEX1, DNAJC4, DNAH9, ZNF780B, TAX1BP1, OR7C1, HCRTR1, AFDN, BLTP1, GOLGA2P5, GNAT1, CHRNB3, ZSCAN2, WWP2, LOC1720, DKFZP547G183, DOT1L,
TLN2, ZCCHC4, PAPOLB, SPATA1, UBXN1, GJA4, ST7, B3GALT1, OR10H1, GGA1, ACADM, DAB1, LOC257152, LIMK2, HYDIN, MED21, CTNND2, P2RY6, TRIM46, TEX13A, ADCY8, CFAP68, SCN1B, WDR73, CHRNB4,
ALPP, ISOC1, MFSD6, CFAP69, NPY2R, ADAMTS13, CAPN11, HUWE1, GMFG, TBX1, DDB1, LOC100130741, ACOX3, TXK, TUB, L3MBTL1, MYCNOS, ATP5F1B, ITSN1, HES2, P2RX6, DDR1-DT, CCDC57, SLC12A3, TLR2

Down-regulated or lower (300):
TNFRSF21 BMP7 NUP37 QTRT2 EIF1B RARRES2 LGALS1 CLTB PART1 GSPT1 MAGED2 RPS12 RRP1 TOR1A MMP24 B4GALT3 RABEP2 TTC31 ADAMTS2 RPS3 TIMM17A PPP6R3 NOL4 PAGR1 RPL37
MTO1 TMEM121 MTNR1B ADAM20 FUT6 GFOD2 ELP3 CCDC85B TYMS AKAP7 CD28 C1QTNF3 CEACAM6 CER1 HDHD3 ZC3H13 PLSCR3 EXOC6B PFDN4 PCNA NASP TRIP10 TNFSF11 PLA1A SLC38A2
BICRAL UPF3A MAP1LC3C NDUFB6 COIL CSRNP2 MT1X WDR37 VAX2 INTS3 LEPROTL1 CPOX STUB1 MTMR4 MUTYH MIR622 TSC22D2 CAMKK2 NISCH SLC16A7 ERG28 TBL1X CAMK2N1 SLC1A1 PTPN3
GPR143 PRKAB1 POMGNT1 KCNC2 TOLLIP MYDGF SNIP1 STAMBPL1 RPLP0 KRT18 AAR2 MGAT5 CDC7 PLXNC1 LTN1 DICER1 COPS7B ATG3 RAD51D MOS ZCCHC8 E2F6 CCDC47 LDHC POLR2C
RSAD1 SNRPB2 LIG1 IGH RABIF TPT1 EEF1A1 PRPF38B MT2A RPS8 ANKLE2 GP5 RPS19 MYO19 DYRK2 AHSA1 POMT1 REXO4 PLEKHM2 ZNF263 CCR6 GLG1 UQCRQ PIGH THAP11
RRP1B DDX47 MTR ZDHHC3 KIF1C RPL13A NUP188 RRN3 BORCS6 RMDN3 CLPP ZNF106 CHST11 CCT3 ZPBP SLC25A22 CHIA IQSEC1 VWA7 RPS24 SDF2L1 NUDT13 AP2S1 F2RL3 PPM1B
ERCC3 RPL12 MBL2 ZNF473 SMC5 CCDC9 ITPRID2 PFN1 SPAG7 PSMD2 MARS1 BACH2 CBX5 RPL7A SYNGR3 ARHGAP17 UGDH CRYGC INVS PFKFB4 SNRNP25 TMEM186 IQSEC3 SMYD5 COMMD9
LMAN2 EIF5A RPL19 SLC38A12 RBM26 IGLV3-19 TRIB3 CDY1 HSPH1 NAGLU INTS12 KRT84 TEDAR FASTKD2 RPS29 DDX19A HSD17B14 EGFR FPR1 KDM5B THAP1 RPL29 JMJD6 MCMBP PPIAL4A
POLR1E TDRD3 RPS13 CDK13 SLCO1B3 LSG1 TYW1 ZFY FASTKD3 RBP3 UCN SFT2D2 SLC25A42 RPSA SLC1A4 RPL30 MICU2 MACF1 ABCA7 RPLP2 SLC27A5 ACADVL SPRY2 INTS15 RPS6
TUBA3D CALCB SZRD1 LRRC41 MAP2K2 NAA80 MRPS11 SNTB2 PPIA C6orf120 SAMD4A ARMCX5 BAX URM1 BCAP29 IFT25 SOS2 SLC61A1 ABCD4 NUP93 KSR1 IFT70A ENTREP3 INPPL1 EMD
PURG FOXB1 RECQL4 SGTA KAT8 AKT1 CDK10 ZSWIM8 USP19 ADRA1A GNAS ACIN1 BCL9 MAN1A2 JAK3 EGLN1 RPL28 RPS10 TPRA1 PES1 LBR IL36A GRIP1 RNF38 CHRNB2
SRSF10 TNFRSF17 TMEM131L FCHSD2 CBX6 YY1 TYW2 RPL9 COMMD4 TGM4 KPNA3 NOP56 ELOVL5 CPN1 AP4E1 PROS1 TRBV10-2 SLC25A14 VCX2 ARHGAP45 FMO1 GPN1 NDUFA9 GMEB2 ZNF174
